# CPC009 A549 24H-BRD-K20401833-10.0

Organism: Homo sapiens
Source: Enrichr library LINCS L1000 Chem Pert
Set type: genes differentially expressed after treatment with a drug or compound
Resource: https://clue.io/

Up-regulated or higher (66):
ABCA6, ABCD3, ABHD6, ADAMTS8, ADD3, AKT3, ARHGAP19, ARHGAP22, ARHGAP26, ARHGAP35, ATP6V0A1, BACH1, BNIP3, CADM4, CAST, CD7, CEP85, CETN3, CLCNKB, COL4A3, COLEC12, COLQ, CR2, CRTAP, DPYSL4,
ECPAS, EHBP1, EID1, EPHX2, FASTKD1, FGA, FRMPD1, GNL3L, GPATCH1, GPR161, IGF2R, IGFALS, IL16, KBTBD11, KERA, KIAA0319L, KNL1, LHCGR, MTF2, NCKAP1, NFIB, NPRL3, NRIP2, NRIP3, NRP1,
NRXN2, P2RY2, PPFIBP2, PPIA, RASA1, RBM23, RTN3, SMYD3, SOS2, TAF7L, TLE1, TRIM3, VCL, VIPAS39, ZSCAN18, ZWILCH

Down-regulated or lower (134):
ABCC6, ABCG1, ACACB, ACAP1, ACAT1, ACAT2, ADAMTS9, ADK, ADM, ADSL, AGPAT1, AKAP13, ANAPC5, AP1M2, APOB, ARFGEF1, ARHGAP15, ARHGEF17, ARID4B, ARPC2, ARTN, ATG9A, ATP2C1, ATP9B, B4GALT7,
BCAN, BCL6, BEND5, BLCAP, BMP1, BOP1, BTK, BTRC, BZW1, C2, CACNB1, CAPZB, CASP3, CCKBR, CCL5, CD24, CD47, CEACAM1, CGGBP1, CHRNG, CMPK1, CNGB3, CORO1A, CPNE3, CREB3L1,
CTNNA1, CXCR4, CYB561, CYB5B, CYP2R1, CYP51A1, DMP1, DNAJC6, DOCK6, DUOX2, DUSP4, DYNLL1, EHMT1, EIF3B, EPM2A, EPOR, EPS8, ERAP1, ETS2, FEZ2, FRZB, FSTL3, FTSJ1, GART, GAS1,
GNAS, GSTZ1, GYG2, GYPA, HARS1, HEBP1, HK1, HLF, HLTF, HMBS, HMGCS1, HNRNPH2, IL1B, INPP1, ITGB3, KHDC4, KIF2C, LAMA3, LDAH, LIN7A, LSR, MAMLD1, MAPKAPK5, MISP, NALF2,
NFE2L2, NPRL2, NR2F6, OTUB1, PGRMC1, PLA2G4A, PLEKHH3, PLEKHJ1, PMP22, PMPCA, PNLIPRP2, PPP2R5D, PRB1, PSME2, PSME3IP1, PTP4A2, PUM2, RAB3GAP1, RAC2, RBM15B, RNH1, SATB1, SGF29, SKIC2, ST3GAL6,
TMEM109, TOP2A, UFM1, VAT1, ZNF586, ZNF839, ZP2, ZPBP, ZSCAN12
